CCDC86
Homo sapiens, Harmonizome dataset LINCS L1000 CMAP CRISPR Knockout Consensus Signatures

coiled-coil domain containing 86.  (NCBI Entrez Gene Database, 79080)

Link: https://ncbi.nlm.nih.gov/gene/79080
Set type: gene perturbation
Association: gene-gene associations by differential expression of gene A following perturbation of gene B
Measurement: gene expression by L1000 assay

Increased expression (249):
S100A8, HOPX, ADO, EGR2, PTN, COL14A1, AUTS2, TFF3, TNC, MEIS1, FBP1, S100A9, EGR3, IL7R, WT1, ESR1, IMPA2, HPGD, GPM6A, LIF, FIS1, VAV3, SSBP2, SERPINE2, LY6E,
CD48, SRGN, GAPDH, MUC5B, DDX11, CHI3L1, NR2F1, TPSAB1, SPINK1, FOSB, MMP19, MOXD1, GRIA2, RAMP1, COL6A3, LPXN, FBL, FAIM, ID4, ISLR, SEMA4C, POSTN, SLC39A8, SFTPA2, CCR2,
TSPAN8, DOCK10, AQP9, SATB2, IL1RN, ADAMTS1, QSOX1, SEMA3C, VCAN, HLA-DQA1, LMNB2, PLCB4, SOX11, HSD11B1, PMP22, TDO2, PFDN5, FCGR2B, DCPH1, NYNRIN, LRRN3, CEACAM5, TXN, DMBT1, TIMM9,
FGG, NRGN, NRBF2, RPS17, UGT2B15, CDH2, MAMLD1, EMX2, GATA6, ATF5, TYROBP, DCN, GMFB, PKM, LGR5, PEX6, AMIGO2, ELF3, PDLIM2, CCL21, NAGK, THBS1, KMO, JARID2, PHLDA1,
IFIT1, TLE4, RPL36, RAB15, MCL1, GBP1, NDP, IFI44, GSTT1, CNN1, IFI6, SEMA4D, FLRT3, CD2, STUB1, SPON1, LSM1, CTPS1, IKBKE, ALOX5AP, GAS1, MN1, IFI44L, JUND, C4BPA,
PODXL, THBS2, EMILIN1, KCNE4, TMEM45A, EPHB4, AREG, BCL2A1, NCF2, ZMAT3, SMARCD3, GRAMD4, GATM, EIF3G, PPP1R3C, WFDC2, SKIC8, LAMP5, MAN2A1, CCR7, ZEB2, PDZK1IP1, TEX10, PRODH, CDH11,
IMPDH2, ATP10B, CCL5, ZNF185, ATP6V1D, CXCL12, PTCH1, HAS2, GPR183, FBLN5, LMNA, PRUNE2, CGRRF1, BCHE, TOMM34, MSL1, SMARCA2, NEO1, PLBD1, RPS6KA2, ODC1, HEPH, ANXA6, METRN, CLEC11A,
RAD23B, FUT8, RGS10, LPAR1, ELK3, RUFY3, NRN1, THOC7, ITGB2, MMP9, TIMM13, RARRES1, PCBP4, ANK3, NELL1, VPS4B, LYPD1, RNH1, CSTF2T, ELN, GALNT11, OAS2, PTGDS, LST1, CMAHP,
SFTPB, INHBA, NCALD, DPM3, CD200, PDGFRA, MSLN, EVI2A, CD248, TBX2, LY86, CCSER2, EMP1, NCAM1, RBFOX2, NDRG2, CRNKL1, CLIP3, FKBP10, GET1, DAAM1, GREM2, ATP6V0D1, ARPC1A, LTA4H,
TST, CRIP2, MMP12, COPS7A, LGALS4, RPS9, DUSP2, PRMT2, PRR5L, LRRC17, CD55, RPS4Y1, S100A12, KRT1, SELENBP1, ADCY7, MCOLN1, CD6, FBXW7, ASMTL, ITM2A, IFI27, BIN1, IGSF6

Decreased expression (249):
CCDC86, HSPB1, ARG2, SPOCK1, CAV2, COCH, ANXA3, UCP2, DEPP1, ADM, PLAAT3, TUBB6, TRIB3, F3, PDE8B, CLGN, CXADR, MSMB, CAV1, CD40, AGPAT5, SLC2A5, ALDH1A1, MT1M, TPD52,
MMD, ATAD2, PLIN2, TSPYL5, SLC39A14, ARNT2, FABP5, SLC16A1, HHEX, YBX3, HEBP2, FHL1, NKX3-1, MYBPC1, MME, EPCAM, GPX3, SAT1, ACSL3, ZNF512B, DDIT3, EXT1, CD74, ADIRF, CHPT1,
FBXO11, IARS2, TBX3, KPNB1, KLK2, NPY, HS2ST1, LXN, TOM1L1, SMARCA1, MT1E, KDELR3, ZNF395, ALDH3A2, ACP3, GUCY1A1, PRKAR2B, KRT5, NDFIP1, SOCS2, CAST, GOLT1B, MXRA5, SGCE, ABHD4,
CPM, HSPA1A, SYNE3, PLA2G2A, NFE2L1, EIF5A, SELENOP, ZBTB38, UGDH, RABGAP1L, TCEAL9, TTN, PPL, EAF2, RHOBTB3, KRT81, MAP7, PDK4, GPM6B, FADS3, KLF9, LARP1, ZNF91, JAG1, ADD3,
RGCC, BID, ACSL1, COBLL1, ACTA1, MAGEA3, TXNIP, VCAM1, MAGEA12, TARBP1, IL6ST, SC5D, PIR, BBX, ANKMY2, ABLIM1, MARCHF6, CXCL14, STIP1, MMP10, SCUBE2, HERPUD1, COL15A1, ANXA1, DNM1L,
FAM111A, CPE, IL1R2, AKR1C2, KLK3, CD58, BEX1, SYT17, S100A10, TMEM135, ADIPOR2, ACOT9, ABCC1, FSTL1, PALLD, ATP1B3, ARMCX2, AKR1C1, SPTBN1, TGFA, MT1F, MTF2, AKAP1, PAX5, CCN3,
DNAJB1, DBN1, CHKA, GALNT3, PEG10, ATP2A3, LPAR6, CHST15, SELE, MPO, RND3, CSGALNACT1, AKR1B1, SYNM, SOD2, MXI1, SLC39A4, SPATA20, TFRC, SWAP70, SH3TC1, SI, GJA1, FADS1, ACTMAP,
TIMP4, SMCO4, RGS5, OAT, PDE2A, PLOD2, LITAF, SLBP, C3, HACD2, QDPR, DDX42, GFOD3P, ARL6IP1, OFD1, CXCL6, DYNC1I1, MIR22HG, PLA2G4A, SDCBP, SORD, DIO2, RPA3, PIP4K2C, ABAT,
POU2AF1, GULP1, MERTK, MEN1, KRT15, TGFB1, KCNK3, BTG3, DNAJC6, CLDN1, ERG, S100P, ANGPT2, NUDT4, ELOVL5, CXCL9, DUOX2, SLC18A1, SLC15A2, MYO1B, BANK1, COL11A1, ADIPOQ, OSBP, NINL,
MSX1, TAL1, KHDRBS3, MARK1, ABHD3, C1orf116, GSTM3, SLC1A1, OSBPL9, ASS1, KLK11, IGSF1, GCLM, CHRDL1, PROM1, ZNF652, CFD, LEPROT, FAM117A, SCD, IRAK3, MACO1, PTER, PCTP
